Lansoprazole
Homo sapiens, Enrichr library LINCS L1000 Chem Pert Consensus Sigs

Set type: genes differentially expressed after treatment with a drug or compound
Resource: https://maayanlab.cloud/sigcom-lincs/#/Download

Up-regulated or higher (246):
PHF20, PACSIN3, TBXA2R, ELK3, APLP2, CIAO3, LY6E, WNT5A, ADIRF, ITM2C, GLIPR1, ASPH, ZSCAN31, MT1E, MYOF, HMGA1, HSBP1, TSC22D1, SNX13, PIGT, CXADR, SP110, WDR26, DSP, HHEX,
STC1, TFEC, MAFB, IGF2BP3, PTK2, PLAAT4, GRB14, STARD3, VIM, SOX17, PLAT, TNC, MT1H, ATP5F1E, KRT13, RGS5, RAI14, NDRG1, CDKN1A, SLC30A1, IGFBP2, LY75, RHCG, DEGS1, DEFB1,
GSTM3, SMC1A, PERP, TSC22D2, GRWD1, EDN3, TRIM2, KLF4, CNIH4, OSR2, TLR4, STX1A, CDH6, POLR2K, MYCBP, APOBEC3G, MT1HL1, AKR1B1, PRAME, PDE2A, HSPA4, LRP10, STRA6, FIS1, UBL5,
PIN1, SERPINE2, SYT1, GNAS, DEFA6, SOCS2, REG1B, SERPINB6, ATP1B3, LAPTM4B, LDHB, TMT1A, TRIOBP, CTSC, LMO2, VTCN1, TBC1D31, NT5E, TRAF4, SFRP1, UFD1, AHR, MT1M, TXNIP, IGFBP1,
PLPPR1, MFSD1, TNFSF10, MDK, AKAP7, AHNAK, AXL, BLNK, PCK1, MEIS1, GNG11, TMEM255A, MAGEA12, ARNT2, PDE1A, MMRN1, CFD, STK17A, MAGEB2, REG3A, AKR1C3, MT2A, TMEM59, SGK1, HDAC4,
SLC22A4, TAC1, PFDN5, LGALS3, CSGALNACT1, PCBP2, ARID5B, CAMK2N1, MT1X, TNIP1, EGLN1, ITPR1, RARRES1, CD36, CST3, RIPK4, NRGN, REG1A, LY86, POLG2, EPS8, RAI2, PBLD, MSLN, CDKN1C,
TSPAN4, LGR5, HOXC10, BASP1, EMX2, COBLL1, SECTM1, SYBU, CYP1B1, EPHB2, TOB1, CPS1, ITGB3, GRB7, MYLIP, CD44, TM2D1, ADD3, HOXC6, PRKAR2B, APOD, YPEL5, MT1G, UPK1B, ADAM10,
SLC22A5, GREM1, SYNJ1, STOM, BCAP29, AKAP12, SERPINI1, ADM, RNF167, SERPINB2, ITGB1BP1, CITED2, CD302, SALL1, SLC3A1, HOXB6, ZNF185, NR2F2, UGT2A3, TMEM14B, CD55, NVL, KRT18, SLC16A4, CEP70,
FGFR3, CFB, CAST, AQP3, TOX3, TRIM38, CNOT4, SCD5, FSD1, CLU, DSG2, ADAMTS1, IL6, GDF15, TXNL4B, PDCD4, STK3, MRPL18, ALDH1A3, CSTA, NETO2, LSM5, DDIT4, SLBP, GAD1,
COL9A3, TBL1XR1, HMG20B, SCPEP1, MAN2B2, ST13, MRPL33, HSPA1A, NLGN4X, TFPI2, TMSB15A, HLA-B, TGFBI, GNG12, KRT7, PDK4, MT1F, C3, MFSD12, CAPN2, NR4A2

Down-regulated or lower (248):
AGPAT2, CD8A, TGFB3, PTPRZ1, CDC20, ARMCX2, LCK, LPL, QKI, TTN, MLPH, TNNC2, PFKFB2, PDE4DIP, KLK12, MYL2, FCGR3B, SAMSN1, KRT23, SLN, STK10, MYBPC2, TFF3, ORM1, ACSS3,
STUB1, KLK11, DSC2, ARG1, UNC13B, GPM6B, TUBB4B, ITGB2, TMEM131L, CBS, SFTPA2, MYBPC1, PKIA, LPCAT1, KDM5D, PLEKHB1, LTF, NEFM, INHBB, FABP5, ANP32E, DHCR24, GPX2, RPS4Y1, SFTPD,
ACTC1, TESC, RHOH, IKZF1, PLCXD1, CDV3, ATP8A1, HPGD, LUM, TACC1, SFTPB, CSRP1, FCN3, FAR2, MB, UAP1, CDA, TFAM, SRD5A1, CORO1A, CHAC1, AZGP1, POPDC3, CAMP, RPL10,
AK1, GRAMD4, IL1R2, ENPP4, TPM4, ANXA10, THY1, CXCL13, GAL, PCP4, SASH3, ACOT9, ALOX5, VSIG4, C1QA, AGT, HAS2, POLR2I, CEACAM5, GBP1, ALOX5AP, LMNB2, GSTA4, PSRC1, PFN2,
DCN, SIRT3, ANXA3, FPR1, KLK10, TAGLN, NFATC3, TFF2, DHCR7, PAFAH1B1, DDX21, WFDC1, ANKRD27, FPGS, A2M, DKC1, HNRNPAB, LYZ, HSPB8, ARHGEF12, GAS2, C3AR1, CEACAM6, CADM1, DDR2,
FMO2, G0S2, EGR2, TBC1D8B, ASCL1, ANGPT1, MYH10, OSBPL1A, SERPINB5, ACTA1, VPS72, ARL4C, HEPH, IL13RA2, RPIA, HBEGF, SMCO4, FXYD3, ETS1, PTPN7, RET, DEFA4, CXCL9, C1QB, DDX3Y,
HACD3, NES, BPI, CACNA2D2, CYP4B1, GZMB, MFAP2, MAGI2, FADD, PCDH9, IVNS1ABP, ACSL1, COL1A2, MYL1, RHOBTB3, MOXD1, DPYSL3, APOC1, STEAP3, SNX7, SUPV3L1, PDZD2, PRUNE2, ISOC1, TNNC1,
NCF4, CEACAM8, ANK2, TAX1BP3, MSRB2, ALDH3A2, ITM2A, GRSF1, VASP, CKM, PRKCQ, SPIN1, SLC16A1, CHI3L1, SPOCK2, NXN, CCDC86, FABP7, GLS, RELB, ACADL, RPS6KA2, AURKB, TUBB2B, DIPK1A,
MME, PPIF, BEX3, DNMT3B, EIF1AY, SPINK1, MMP2, TENT4A, STAC, NEBL, SHB, KLK5, SORL1, LMO3, EXPH5, POSTN, ATP1A2, CLIP2, SPRY2, SELENBP1, TYRP1, CELF2, DLC1, KRT14, EIF5,
TYMP, TNNI1, FGG, PVALB, COL3A1, CD320, RARRES2, TTC39A, NEFH, TMEM158, CLC, BCAT2, IL32, S100B, RTN2, KLHL41, CALCA, RFTN1, SGCG, SULF1, ANOS1, MYH2, CTSE
